Organism: Homo sapiens
Source: Enrichr library LINCS L1000 Chem Pert
Set type: genes differentially expressed after treatment with a drug or compound
Resource: https://clue.io/

Up-regulated or higher (164):
ARID1A, POLD4, EPS8L1, DDX28, CAPZA2, PIP4K2C, EDEM3, C1QA, GRIK1, CCR9, AP2S1, CCL25, CCDC144A, ANKRD36BP2, LOXL1, EML3, CLIP1, DDX52, AKAP8L, HIGD2A, ARRB2, TRAPPC3, TCERG1, C1QB, ATP11A,
HSP90B1, FOXJ2, NRG1, SMC1A, NEMP1, C11ORF48, ADH5, DICER1, HNRNPAB, CEACAM1, ALDOB, SYNGR3, MAP4K5, APPBP2, FLNA, WASHC3, CEP85, TMEM258, CASKIN2, HTR5A, KANSL2, EDA, NREP, CRCP, CTBP1,
DYNLT1, HTT, ASRGL1, CFH, FOXC2, CBX3, ANKRD12, CAPN11, CD81, HLTF, RITA1, HAUS5, MTERF3, TRAPPC11, ADCY2, ATP6V1E1, CDHR1, BAP1, ADCYAP1, TFDP2, ACSF2, STIMATE, FAH, KIF5C, GLRX3,
C11orf71, KCNMA1, ARHGEF3, ERLIN1, CORO1A, FABP5, LAMB4, A4GALT, DCAF11, HLF, ARL4C, AMDHD2, DPM2, COX16, DDX18, APOO, CLEC16A, TBXA2R, ACAN, IKBKE, ARHGEF6, BSPRY, IGHM, DMD, MPIG6B,
HEXIM1, ZNF586, FAM131B, HADHA, ADAM22, TMEM97, CST8, CASP6, SUB1, CERS4, ERG, ABCA1, APOE, FLT1, TBC1D1, DAP, B3GALT1, FBL, CRKL, SLC27A3, NOX4, TAF4, GPR107, AASS, JAK1,
PHGDH, AMZ2, AKAP9, AURKA, PAN2, GYG2, PTK2B, HHLA1, AMT, ARC, BBLN, MNAT1, OR10J1, TBC1D9B, CLN3, GABRA6, NUP62, CALM3, PLS1, HNF4G, EZH2, UBE2C, EP300, PNOC, CAPN10,
IDUA, NOTCH1, ATP1A1, LAP3, BFSP2, FNBP1, C5, COL1A1, HIGD1B, GAPDH, CYP2R1, IKBKB, CENPC, IL17RC

Down-regulated or lower (93):
- ADAM22 (ADAM metallopeptidase domain 22)
- ADM (adrenomedullin)
- AFM (afamin)
- AKT1 (AKT serine/threonine kinase 1)
- ALCAM (activated leukocyte cell adhesion molecule)
- ALDH7A1 (aldehyde dehydrogenase 7 family member A1)
- ASB1 (ankyrin repeat and SOCS box containing 1)
- ASMT (acetylserotonin O-methyltransferase)
- ATP6V0A2 (ATPase H+ transporting V0 subunit a2)
- AURKA (aurora kinase A)
- AZU1 (azurocidin 1)
- B4GALT1 (beta-1,4-galactosyltransferase 1)
- BACE2 (beta-secretase 2)
- BHLHE40 (basic helix-loop-helix family member e40)
- BLNK (B cell linker)
- BLOC1S1 (biogenesis of lysosomal organelles complex 1 subunit 1)
- CALM1 (calmodulin 1)
- CARMIL1 (capping protein regulator and myosin 1 linker 1)
- CBX8 (chromobox 8)
- CCDC33 (coiled-coil domain containing 33)
- CCDC40 (coiled-coil domain 40 molecular ruler complex subunit)
- CDK10 (cyclin dependent kinase 10)
- CDKN2D (cyclin dependent kinase inhibitor 2D)
- CHIC2 (cysteine rich hydrophobic domain 2)
- CHKA (choline kinase alpha)
- CNTNAP1 (contactin associated protein 1)
- COPB2 (coat protein complex I subunit beta 2)
- CTNNA1 (catenin alpha 1)
- CTTN (cortactin)
- CYP2A7P1 (cytochrome P450 family 2 subfamily A member 7 pseudogene 1)
- DCAF16 (DDB1 and CUL4 associated factor 16)
- DCP1A (decapping mRNA 1A)
- DCPS (decapping enzyme, scavenger)
- DDX3X (DEAD-box helicase 3 X-linked)
- DNMBP (dynamin binding protein)
- DYRK1B (dual specificity tyrosine phosphorylation regulated kinase 1B)
- ECEL1 (endothelin converting enzyme like 1)
- EGFR (epidermal growth factor receptor)
- ERG28 (ergosterol biosynthesis 28 homolog)
- EYA2 (EYA transcriptional coactivator and phosphatase 2)
- FAM50A (family with sequence similarity 50 member A)
- FFAR2 (free fatty acid receptor 2)
- FOXG1 (forkhead box G1)
- FXR2 (FMR1 autosomal homolog 2)
- FXYD6 (FXYD domain containing ion transport regulator 6)
- GADD45B (growth arrest and DNA damage inducible beta)
- GFPT1 (glutamine--fructose-6-phosphate transaminase 1)
- GPR161 (G protein-coupled receptor 161)
- GUF1 (GTP binding elongation factor GUF1)
- GZMK (granzyme K)
- HESX1 (HESX homeobox 1)
- HPGDS (hematopoietic prostaglandin D synthase)
- HROB (homologous recombination factor with OB-fold)
- ID4 (inhibitor of DNA binding 4)
- IDH1 (isocitrate dehydrogenase (NADP(+)) 1)
- IFRD2 (interferon related developmental regulator 2)
- ITCH (itchy E3 ubiquitin protein ligase)
- JMJD6 (jumonji domain containing 6, arginine demethylase and lysine hydroxylase)
- KCNK15 (potassium two pore domain channel subfamily K member 15)
- KDSR (3-ketodihydrosphingosine reductase)
- KIAA0509
- LINC01565 (long independently transcribed non-coding RNA 1565)
- LSR (lipolysis stimulated lipoprotein receptor)
- MAPKAPK2 (MAPK activated protein kinase 2)
- MBD3 (methyl-CpG binding domain protein 3)
- MTCL1 (microtubule crosslinking factor 1)
- NRAS (NRAS proto-oncogene, GTPase)
- NUS1P3 (NUS1 pseudogene 3)
- OXCT1 (3-oxoacid CoA-transferase 1)
- PCM1 (pericentriolar material 1)
- PPFIBP2 (PPFIB scaffold protein 2)
- PPIA (peptidylprolyl isomerase A)
- PSMG1 (proteasome assembly chaperone 1)
- PTK2 (protein tyrosine kinase 2)
- RADX (RPA1 related single stranded DNA binding protein, X-linked)
- RECK (reversion inducing cysteine rich protein with kazal motifs)
- RPN1 (ribophorin I)
- RXYLT1 (ribitol xylosyltransferase 1)
- SERPINE1 (serpin family E member 1)
- SNX13 (sorting nexin 13)
- STAT5B (signal transducer and activator of transcription 5B)
- TIAM1 (TIAM Rac1 associated GEF 1)
- TNFRSF25 (TNF receptor superfamily member 25)
- TOR1AIP1 (torsin 1A interacting protein 1)
- TP53BP1 (tumor protein p53 binding protein 1)
- TRIM2 (tripartite motif containing 2)
- YRDC (yrdC N6-threonylcarbamoyltransferase domain containing)
- ZNF79 (zinc finger protein 79)
- ZNHIT6 (zinc finger HIT-type containing 6)
- ZSCAN12 (zinc finger and SCAN domain containing 12)
- ZSCAN16 (zinc finger and SCAN domain containing 16)
- ZYX (zyxin)
- ZZEF1 (zinc finger ZZ-type and EF-hand domain containing 1)

Set: CPC013 PC3 6H-BRD-K69852452-10.0
